AZD-8055_NCI-H2347
Homo sapiens, Harmonizome dataset Tahoe Therapeutics Tahoe 100M Perturbation Atlas

AZD-8055 perturbation in NCI-H2347 cell line (Tahoe Therapeutics)

Set type: drug perturbation
Association: gene-drug perturbation associations by differential expression of gene following drug perturbation
Measurement: gene expression by RNA-seq

Increased expression (100):
- ITGA2 (integrin subunit alpha 2)
- SAMD4A (sterile alpha motif domain containing 4A)
- FNDC3B (fibronectin type III domain containing 3B)
- LMO7 (LIM domain 7)
- LAMC2 (laminin subunit gamma 2)
- GRB10 (growth factor receptor bound protein 10)
- TRIO (trio Rho guanine nucleotide exchange factor)
- DCBLD2 (discoidin, CUB and LCCL domain containing 2)
- EFNA5 (ephrin A5)
- NAV2 (neuron navigator 2)
- INPP4B (inositol polyphosphate-4-phosphatase type II B)
- ZSWIM6 (zinc finger SWIM-type containing 6)
- GBE1 (1,4-alpha-glucan branching enzyme 1)
- MACF1 (microtubule actin crosslinking factor 1)
- SMAD3 (SMAD family member 3)
- ERRFI1 (ERBB receptor feedback inhibitor 1)
- LIMCH1 (LIM and calponin homology domains 1)
- AKAP13 (A-kinase anchoring protein 13)
- NPM1 (nucleophosmin 1)
- LPP (LIM domain containing preferred translocation partner in lipoma)
- DSPP (dentin sialophosphoprotein)
- EXT1 (exostosin glycosyltransferase 1)
- ABL2 (ABL proto-oncogene 2, non-receptor tyrosine kinase)
- ASPH (aspartate beta-hydroxylase)
- DTNA (dystrobrevin alpha)
- PTK2 (protein tyrosine kinase 2)
- DSG2 (desmoglein 2)
- MYO5B (myosin VB)
- GOLGB1 (golgin B1)
- AHNAK (AHNAK nucleoprotein)
- HSPA8 (heat shock protein family A (Hsp70) member 8)
- MYH9 (myosin heavy chain 9)
- RAI14 (retinoic acid induced 14)
- MBOAT2 (membrane bound glycerophospholipid O-acyltransferase 2)
- ABTB2 (ankyrin repeat and BTB domain containing 2)
- FNIP1 (folliculin interacting protein 1)
- PLEC (plectin)
- HSP90B1 (heat shock protein 90 beta family member 1)
- SH3KBP1 (SH3 domain containing kinase binding protein 1)
- PPARD (peroxisome proliferator activated receptor delta)
- RALGPS2 (Ral GEF with PH domain and SH3 binding motif 2)
- IGF2BP2 (insulin like growth factor 2 mRNA binding protein 2)
- FAM107B (family with sequence similarity 107 member B)
- CANX (calnexin)
- SMURF1 (SMAD specific E3 ubiquitin protein ligase 1)
- PDLIM5 (PDZ and LIM domain 5)
- RCOR1 (REST corepressor 1)
- ELL2 (elongation factor for RNA polymerase II 2)
- ERBIN (erbb2 interacting protein)
- YWHAZ (tyrosine 3-monooxygenase/tryptophan 5-monooxygenase activation protein zeta)
- VGLL3 (vestigial like family member 3)
- MYO6 (myosin VI)
- ANO6 (anoctamin 6)
- FBXO32 (F-box protein 32)
- HNRNPC (heterogeneous nuclear ribonucleoprotein C)
- MICAL3 (microtubule associated monooxygenase, calponin and LIM domain containing 3)
- TMF1 (TATA element modulatory factor 1)
- MACC1 (MET transcriptional regulator MACC1)
- IQGAP1 (IQ motif containing GTPase activating protein 1)
- CD55 (CD55 molecule (Cromer blood group))
- CTNNA1 (catenin alpha 1)
- APP (amyloid beta precursor protein)
- RAB11FIP1 (RAB11 family interacting protein 1)
- TEAD1 (TEA domain transcription factor 1)
- MYO1E (myosin IE)
- SVIL (supervillin)
- DUSP6 (dual specificity phosphatase 6)
- CLTC (clathrin heavy chain)
- FHIP1A (FHF complex subunit HOOK interacting protein 1A)
- ITCH (itchy E3 ubiquitin protein ligase)
- NR3C2 (nuclear receptor subfamily 3 group C member 2)
- PGBD5 (piggyBac transposable element derived 5)
- SPTAN1 (spectrin alpha, non-erythrocytic 1)
- PLOD2 (procollagen-lysine,2-oxoglutarate 5-dioxygenase 2)
- ARIH1 (ariadne RBR E3 ubiquitin protein ligase 1)
- DYNC1H1 (dynein cytoplasmic 1 heavy chain 1)
- HIVEP2 (HIVEP zinc finger 2)
- SGMS2 (sphingomyelin synthase 2)
- USP53 (ubiquitin specific peptidase 53)
- MCTP2 (multiple C2 and transmembrane domain containing 2)
- ARHGAP5 (Rho GTPase activating protein 5)
- LHFPL2 (LHFPL tetraspan subfamily member 2)
- TMSB4X (thymosin beta 4 X-linked)
- AP3B1 (adaptor related protein complex 3 subunit beta 1)
- EEF1A1 (eukaryotic translation elongation factor 1 alpha 1)
- ANTXR2 (ANTXR cell adhesion molecule 2)
- AHNAK2 (AHNAK nucleoprotein 2)
- PATJ (PATJ crumbs cell polarity complex component)
- SEC31A (SEC31 homolog A, COPII component)
- CTBP2 (C-terminal binding protein 2)
- SLTM (SAFB like transcription modulator)
- FGD4 (FYVE, RhoGEF and PH domain containing 4)
- RASA2 (RAS p21 protein activator 2)
- COPA (coat protein complex I subunit alpha)
- ARRDC3 (arrestin domain containing 3)
- ATXN1 (ataxin 1)
- ZC3H11A (zinc finger CCCH-type containing 11A)
- CD109 (CD109 molecule)
- AFF4 (ALF transcription elongation factor 4)
- BZW1 (basic leucine zipper and W2 domains 1)

Decreased expression (100):
GAPDH FTL PTMA TMSB10 RPL35A MT2A RPS19 RPLP1 FN1 S100A6 RPLP2 IFI27 RPL23 HMGA1 RPL34 ISG15 RPS6 RPS29 IFITM3 RPL8 RPS8 POTEF IFI6 IFITM1 RPS23
RPS27 RPL37A S100A10 RPS13 HSP90AA1 PABPC1 RPS14 B2M RPS3 RPL31 HNRNPH1 RPL11 RPL28 TPT1 RPL19 EIF1 RPL36 HLA-B RPL37 GPRC5A RPS25 UQCRB VIM NFKBIA RPS16
RPL32 SLC38A1 NUCKS1 RPL12 RPS11 HLA-A TOP2A RNF145 RPS21 ENO1 RPL9 RPS12 FAM162A RPS27A RPS10 MDK RPS15 RPS5 RPLP0 ATP5F1E SCD IFIT2 COXFA4L3 IFIT3 PPDPF
SREK1 AREG RPL5 RHOBTB3 RPL30 RPL15 MUC1 EEF1D PKM IFI16 G0S2 TXNIP TSC22D2 RBM25 ELF3 DSTN RACK1 SMC4 CTSD HSPB1 UGCG TPI1 CALR RPS17 KPNB1
